Gene list: Genes Down-Regulated In Expression In Cerebellum Of 6 Mon Ataxin-2 KO Spinocerebellar Ataxia 2 Mice GSE55177
Species: Homo sapiens
Database: Enrichr library HDSigDB Human 2021
Study: GSE55177
Set type: gene signatures collected for Huntington's disease research
Resource: https://www.hdinhd.org/

Genes (204):
PNMA2, PCDHB4, SPATA6L, BCAT2, NEFH, RPS25, DCTN4, HSP90B1, GPT2, ACVR1C, MANF, GSTCD, ATXN2, CAMK4, XDH, TAGLN, HSD3B1, HJURP, ZNF146, HLA-DQA2, RNF39, ARHGAP26, RIOK3, MINAR2, NEFL,
TMEM245, MID2, CEP85, CNBD2, KAZALD1, ALDH7A1, GBP3, FGFR3, PDK4, GALC, SHMT1, HSPA1B, IVD, ETV5, SDC4, SEL1L, KIAA1217, SMIM3, CALM2, RRM2, NPY, SHISA6, POLR2M, S100A10, ZNF235,
PRKCD, MYZAP, BCL2, SCN4B, GSTM1, FAM107A, PDIA3, CALD1, BMP1, TMEM25, COL25A1, EBF2, DCX, NORAD, CACNA2D1, CTDSPL2, RDH16, UBASH3B, LSM11, GAS5, TEF, MOSPD3, ARHGEF33, TRIP11, KLK6,
PACSIN2, TP53BP1, SERINC3, ACADL, PGLYRP1, HAUS2, DSTN, SNX5, PAN3, MTM1, MCM8, PCDH17, PAIP1, ADI1, AFG2B, MTCL2, LHFPL3, SEMA7A, FXYD6, AP4M1, TSC22D1, ZFAND5, NEK2, NXPE4, BACE1,
PLA2G4B, STXBP2, SYT4, CCL23, SGMS1-AS1, HLA-DRB3, SCN2B, PRL, PTS, ESCO1, PKIG, LGI3, HLA-DRB5, RAB31, EXOSC1, DBNDD2, HLA-DRB4, GBP2, PI4K2A, ZC3H4, MPZL2, LDB3, TP53RK, CCL15, ITCH,
FAM107B, B2M, SFXN2, CYS1, SC5D, GCOM1, PTAR1, KBTBD11, DNAJC3, GSTO1, ACTR1A, THBD, HSPA1A, MAGI1, NOSIP, PLPP6, CCNY, COX6B2, TUBGCP5, E2F6, HLA-DQA1, CABLES1, LGR5, CEP250, THG1L,
CHIC1, JMJD7-PLA2G4B, PDGFD, ESD, HSD3B2, EIF5A2, KCNAB2, KIF5B, TMEM243, CALM3, SUCLG2, CDC50B, GHITM, KIF5A, ANKRD29, GBP1, MAP2K7, HSD17B11, CTXN3, SPP1, ZBTB16, HSP90B2P, KCNB1, RGS7BP, PDIA6,
HLA-DRB1, MTTP, FXYD6P3, ZNF8, IGFBP6, TOM1L2, FKBP5, RASSF2, CRYAB, GSTM5, UHMK1, JMJD7, XPO7, CLMN, TMEM47, PER2, TGM2, KDELR2, THYN1, GATM, SDF2L1, PPIP5K1, PRKG1, KCNK3, NEFM,
DMP1, CREG1, ZCCHC3, DIXDC1
